AD-86-ES28_1uM
Homo sapiens, Harmonizome dataset NIBR DRUG-seq U2OS MoA Box Gene Expression Profiles

Dose=1uM, LY2033298, M4 positive allosteric modulator targeting CHRM4 (Novartis, 11536903)

Link: https://pubchem.ncbi.nlm.nih.gov/compound/11536903
Set type: drug perturbation
Association: gene-drug perturbation associations by differential expression of gene following drug perturbation
Measurement: gene expression by RNA-seq

Increased expression (101):
- NPC2 (NPC intracellular cholesterol transporter 2)
- RPL32 (ribosomal protein L32)
- CXCL14 (C-X-C motif chemokine ligand 14)
- PLD6 (phospholipase D family member 6)
- IFI27L2 (interferon alpha inducible protein 27 like 2)
- RPL34 (ribosomal protein L34)
- RPL6 (ribosomal protein L6)
- CRYAB (crystallin alpha B)
- CAMK2N1 (calcium/calmodulin dependent protein kinase II inhibitor 1)
- GNAS (GNAS complex locus)
- FXYD6-FXYD2 (FXYD6-FXYD2 readthrough)
- RPS29 (ribosomal protein S29)
- FN1 (fibronectin 1)
- RPL31 (ribosomal protein L31)
- APOBEC3B (apolipoprotein B mRNA editing enzyme catalytic subunit 3B)
- RPL23A (ribosomal protein L23a)
- RBP1 (retinol binding protein 1)
- RPS11 (ribosomal protein S11)
- BEST1 (bestrophin 1)
- RPL23 (ribosomal protein L23)
- TPO (thyroid peroxidase)
- SRP14 (signal recognition particle 14)
- IGFBP5 (insulin like growth factor binding protein 5)
- DDX5 (DEAD-box helicase 5)
- GSN (gelsolin)
- RPS4X (ribosomal protein S4 X-linked)
- OPTN (optineurin)
- VMP1 (vacuole membrane protein 1)
- RPS12 (ribosomal protein S12)
- NDUFS5 (NADH:ubiquinone oxidoreductase subunit S5)
- MYL2 (myosin light chain 2)
- C5orf46 (chromosome 5 open reading frame 46)
- RPL5 (ribosomal protein L5)
- NDUFS4 (NADH:ubiquinone oxidoreductase subunit S4)
- ALDH7A1 (aldehyde dehydrogenase 7 family member A1)
- KLHDC2 (kelch domain containing 2)
- RPS27A (ribosomal protein S27a)
- NMU (neuromedin U)
- UQCR11 (ubiquinol-cytochrome c reductase, complex III subunit XI)
- UACA (uveal autoantigen with coiled-coil domains and ankyrin repeats)
- CFAP300 (cilia and flagella associated protein 300)
- RPL27A (ribosomal protein L27a)
- RPS17 (ribosomal protein S17)
- ITM2B (integral membrane protein 2B)
- RPS27L (ribosomal protein S27 like)
- XPO1 (exportin 1)
- CCN2 (cellular communication network factor 2)
- RPL39 (ribosomal protein L39)
- RPS23 (ribosomal protein S23)
- COX7C (cytochrome c oxidase subunit 7C)
- SKP1 (S-phase kinase associated protein 1)
- RPL7 (ribosomal protein L7)
- RPS21 (ribosomal protein S21)
- HAPLN1 (hyaluronan and proteoglycan link protein 1)
- TMEM60 (transmembrane protein 60)
- PBK (PDZ binding kinase)
- CXCL8 (C-X-C motif chemokine ligand 8)
- RPL10A (ribosomal protein L10a)
- ENY2 (ENY2 transcription and export complex 2 subunit)
- STMN1 (stathmin 1)
- DHX40 (DEAH-box helicase 40)
- SFTPA2 (surfactant protein A2)
- PAGE2B (PAGE family member 2B)
- RPS6 (ribosomal protein S6)
- PHLDA1 (pleckstrin homology like domain family A member 1)
- ADGRL4 (adhesion G protein-coupled receptor L4)
- TMEM59 (transmembrane protein 59)
- DNAJC8 (DnaJ heat shock protein family (Hsp40) member C8)
- BHLHE41 (basic helix-loop-helix family member e41)
- RPS16 (ribosomal protein S16)
- RPS20 (ribosomal protein S20)
- RPL30 (ribosomal protein L30)
- RPS13 (ribosomal protein S13)
- SF3B6 (splicing factor 3b subunit 6)
- PSMG2 (proteasome assembly chaperone 2)
- UQCRQ (ubiquinol-cytochrome c reductase complex III subunit VII)
- SDCBP (syndecan binding protein)
- PYGO1 (pygopus family PHD finger 1)
- ARG2 (arginase 2)
- RPL19 (ribosomal protein L19)
- RALGPS1 (Ral GEF with PH domain and SH3 binding motif 1)
- PPA1 (inorganic pyrophosphatase 1)
- KRT14 (keratin 14)
- RPS8 (ribosomal protein S8)
- FSTL4 (follistatin like 4)
- ZFP37 (ZFP37 zinc finger protein)
- RPS24 (ribosomal protein S24)
- COMMD6 (COMM domain containing 6)
- TZMP1 (transition zone microprotein 1)
- CREB1 (cAMP responsive element binding protein 1)
- ACOT1 (acyl-CoA thioesterase 1)
- ZCCHC24 (zinc finger CCHC-type containing 24)
- CLNS1A (chloride nucleotide-sensitive channel 1A)
- PAGE2 (PAGE family member 2)
- IFT57 (intraflagellar transport 57)
- OLFML3 (olfactomedin like 3)
- PSMA2 (proteasome 20S subunit alpha 2)
- WASHC5 (WASH complex subunit 5)
- TEX9 (testis expressed 9)
- CTBP2 (C-terminal binding protein 2)
- TCEAL8 (transcription elongation factor A like 8)

Decreased expression (803):
FSTL3 EDN2 PGAM4 DOK7 KRT81 CLN6 BMP4 CCNI FTSJ1 EIF4EBP1 TAGLN2 TNNT2 TUBB6 PICK1 RHOC CLDN4 TREX1 CPA4 ATF4 JPT1 MYDGF EMP3 PEA15 GPX1 NHP2
LMAN2 TXNRD2 AP1M2 OAZ1 SSBP4 NME2 PSMD8 DOHH CARD10 C19orf33 NUDT22 FKBP4 SLC2A1 AXL SMPD4 NUTF2 TIMM13 REXO2 HPS1 MZT2A TUFM CAVIN1 SH3BGRL3 GPX4 RBCK1
VSTM1 TARDBP ASB6 STIP1 SSR2 CENPX CPSF1 TNFRSF12A THAP7 ELP5 LDLR NCAPD3 SRMS CCDC85B SLC25A19 C11orf24 PRELID1 SDF2L1 SDHAF1 MCAT B4GALT7 PPAN-P2RY11 DDB1 CPSF7 AIFM2
SCRIB DRAP1 GADD45GIP1 S100A9 SAC3D1 METTL26 FLAD1 MISP GPR108 VPS4A CCDC97 NPPB HRAS RPS19BP1 PCBD1 CDR2L MCRIP2 AHSA1 MRPL12 ZBED1 TPI1 SERF2 MFSD2B GPR161 SSNA1
LMNA NME1-NME2 PLK1 EDC4 LRRC20 TK1 RECQL4 PMVK TCP11L1 VPS72 POFUT1 RRP7A CAV1 KRT80 RPS6KA4 AP2S1 CD151 MRPS18B CDC37 SLC39A9 PSMD3 PWWP3A CTDP1 RIPOR2 AHCY
TUBB TFDP1 NCS1 CAPNS1 TUBA4A LRRC59 SELENOM LSM2 AP5B1 RIPOR1 SLC52A2 GPS1 SEMA4C NOC2L KCNMA1 PFN1 TSPO RAB11FIP1 TSEN54 SNAPC1 PDZD2 CNOT3 EIF3I PCGF2 GNB2
FPGS PHLDA3 TRA2A TOMM22 RBM14-RBM4 HSF1 BAX MED10 GPC1 DGAT1 NKIRAS2 BBS7 E2F4 NUBP2 CHAC1 MRPS2 MED22 SMARCAL1 CCBE1 PIDD1 SELENOW NDUFAF8 ATP6V0D1 ECHS1 PPY
NFATC2IP ISOC2 TJAP1 EMD PLAUR SYNGR2 LOXL2 PCYT2 EEF1G ESD PRPF8 SLC1A5 PPP1R14B SLC25A1 CALR MRPS34 PRELID3A MT1E PHF19 QSOX1 SEC14L3 SLC25A17 ZFAND2B SNAPC2 PROSER2
DCPS ZNF668 STUB1 PDLIM2 ACTN4 NCLN MMP23B ITFG2 POP7 TAGLN TMED9 TMUB1 DGKZ RCOR1 ARAF THAP3 RBPMS2 LIMK2 MAPKAPK3 NOL3 PPIF SIGMAR1 SMARCC2 FSCN1 FBXO17
BCAP31 GIPC1 ESYT1 SLC25A11 NPM3 PAX5 CENPM RPUSD1 PSMD1 DCTPP1 ARHGDIA YDJC KLHDC4 YBX3 CIAO2B CLPTM1L BOP1 TNK2 SPINDOC LONP1 FARSB RRAS ERBB2 AUP1 NTMT1
KCNH8 MRPL13 MOGAT1 HIGD2A RDH11 LAYN CISD2 ENO1 MAP7D1 TAX1BP3 EHD1 MYL9 HSPBP1 RPL29 GAS2L1 FZD2 PIP4K2C MXD3 DDX51 SLC25A4 ZNF655 TADA2B WASF2 MBOAT7 OAZ2
GTF3C1 NME1 ADRM1 ACACA CHORDC1 FKBP2 TOP3B IFRD2 SUMO2 NINJ1 MEPCE CLIC1 DNAJB2 CD81 MRPS5 CRYBG2 PPP5C ITM2C LBHD1 MTCH1 JPT2 CDPF1 KCNC4 PRMT1 RPS2
GPAT4 PTGES2 CSRP1 MRPL37 FZR1 FEN1 HMGA1 RSL1D1 INTS1 DYNLL2 SLC27A4 NUP98 NME4 SNRPE TUSC2 PFKL GGA1 JOSD2 UCK2 PLOD1 CARHSP1 CEP131 PMF1-BGLAP ARMC7 PNKD
SCFD2 FLII TUBB2B DNASE1L1 KIF1C CNPY3 VASN ACOD1 C1QTNF2 MPST LSM10 EIF5AL1 FOXP4 KHDC1 KSR1 WDR77 AP1S1 SLC9D1 VCP PSAT1 CAMK1 PKM ANKS3 TFPT NELFB
CTDNEP1 EIF6 NRBP1 CYB5R3 NUPR1 MBLAC1 CHD4 DUSP18 SLC19A1 RASSF7 BANP TMEM223 GP6 ACTN1 NECAB3 SH3GL1 SNX17 NAP1L4 AGBL5 FDXR FSD1 SHMT2 HNRNPA2B1 MAN2B1 PPP1CA
GMPPA WWC1 ZYX JMJD8 RPL35A XYLB HOXB7 NIPAL3 CISD3 PLA2G15 MAZ DOK1 CLIC3 TPD52L1 RHOF ECSIT PHLPP2 CLU ABHD2 TRIP13 HAGHL PLOD3 ZNF404 ATP5F1D FOXJ3
EEF2 WIZ TMBIM1 UBE2M LRSAM1 EIF4G1 CSDC2 TKT SGSM2 PRKRIP1 KCNAB2 PHB2 TIMM50 YBX1 PEX14 NME7 CDK5R1 LIMCH1 PLEKHJ1 ALKBH6 DAZAP1 MRPS18A MRPL21 TUB PLGRKT
LMNB2 FZD1 SRXN1 UNC13D KLC3 CAPZB PACS2 APH1A SEMA7A TLCD4 NR1H2 METRN ATAD3A FAM32A TWF2 M6PR ZDHHC12 IQSEC1 NUDC UBXN11 TM7SF2 MMS19 EEF1B2 CHLSN IGFBP4
R3HCC1L MRPL54 DDAH2 DHX37 BCL7B NRIP3 HAUS7 AKAP8L HSPA1A ZSWIM8 UTP23 AVPI1 TPGS1 ATF6 MYEOV MPP2 POLR2J SGMS1 KAT2A MZT2B SERTAD2 TMEM250 BCL7C MAD2L2 DEF8
UTP4 FES TPD52L2 TCF15 DPP9 ABCF2 FASTKD4 PRPF31 GTPBP6 NOC4L PYCR1 SF1 HGS ADGRB2 CNNM2 THSD8 COTL1 CTU1 TMEM141 URGCP-MRPS24 PRMT5 GCAT NFKBIB USP5 GOLGA2
MAN1B1 PNMA6A IARS2 NCAPG MED16 RELT GSTP1 UBE2S NAGPA SCO2 CCNQ KISS1 TRIR CREB3L4 CA12 YES1 ATP6V0C SPEG ARMC6 IPO4 GRWD1 DNM2 SMOX CHMP7 RABEP2
PSPH ILRUN PMPCA ATP11A TAF6 ERI3 JSRP1 ZNF524 URM1 TSR3 FARSA CBX4 ITPA FUS MANBA PABPC4 LIMD2 BRAT1 LRRN2 MTMR9 GAPDH PIGS WFS1 ORAI1 ANXA6
BYSL DMKN SLC35C1 TMEM161A AATF BCL2L12 EIF3G PCSK7 ANTKMT SPTAN1 PIP4P1 GUK1 THY1 RPSA ILK DNAJC5 MLST8 MCM5 PDAP1 HNRNPF MPV17L2 ZNF768 GDI1 SNRPC LRRC37B
CGREF1 ATXN2 ORAI2 CD320 NOMO2 SLC25A22 CDK4 PIGU VDAC2 NR2F6 PQBP1 CHID1 HNRNPUL2 DTNBP1 JDP2 RALY KCNN4 CANT1 MRPS7 DCUN1D2 COX20 PAM16 TRIM58 AUNIP OBSL1
OSGIN1 NEXN SCAP MAP3K11 TOMM6 OTUB1 PTK7 RGS19 JMJD6 MAP2K2 SLC35A1 RAP1GAP2 C11orf68 NOTCH1 EBI3 SLC8B1 NDUFA7 TXNL4A LASP1 FAM171A2 ZNF672 SMYD4 AARD PIKFYVE ABHD18
MINDY4 GALE SMURF2 ARF1 KLHDC3 MRPL43 PARD3 CLMB CNTROB SLC25A39 SLC6A9 LY6E SLC4A2 ZNF503 RNASET2 PRKAB2 MTFP1 CORO7-PAM16 DNAJA3 SCRN1 P4HB AJUBA ADAT1 MRPL55 ZC3H7B
ELMO2 TUBA1C PRICKLE3 TRAF4 FCMR PCIF1 ATF6B SH3D19 PLEKHG3 TMEM54 MAB21L4 YIF1A EDF1 PEBP1 RPL4 RFC2 KRT7 GNAL CDV3 CKB COG2 TMX2 CIAO3 SNRPB MED15
LAMTOR1 CCT3 ERGIC3 PPP3CA PCK2 CDT1 RELL2 VPS36 SREBF2 SERPINH1 IRAK1 NAA10 ESRRA PPME1 EIF2S1 TENM3 TAC4 MYH9 PAQR8 AMOTL2 DRG2 MMS22L RCC1 UBXN6 C1orf122
SF3B3 INO80E APRT ZNF226 SDC4 CYBC1 WDR13 SLC23A1 UAP1 AP3S2 IPPK GET4 CC2D1B SLC12A4 WNT10A PIK3R3 MRPL23 COL6A2 RUSC1 SMAD3 LOC112694756 TMEM39B TNFAIP1 PDLIM3 DUSP3
HPCAL1 EDARADD PARVB STK25 TACR1 DVL1 FLNA CDK9 FASN BLOC1S2 PVR ZNF205 MRPL40 PIGT UBALD1 PLIN3 CC2D2A PPIB ADGRL1 DISC1 CALB2 TEDC2 RIN3 CTNNBL1 NSMF
MRE11 HYAL2 TSSC4 MOB3B DNLZ RNF25 SUV39H1 PEX16 MCAM GRINA ZNF48 ZNF703 MINDY2 CNDP2 CSRNP1 DYNC1LI1 SNF8 MYO19 FJX1 TMEM186 TIMCC WDR46 POLR2I ZCCHC14 ENO2
CAMK2G YKT6 NDUFC2 TUFT1 PTPRA NABP2 SMG5 EHD2 MAPK8IP1 MPDU1 CTXN1 PISD HMG20B RAB34 RPL8 SLC75A1 RPL7L1 NUDCD3 PDGFRB POLR2E IMP4 ITGA5 MRPL57 THOP1 DTX2
ZNF281 GTF3C5 DGCR6L
